Set: Cyclosporin A_NCI-H2122
Species: Homo sapiens
Database: Harmonizome dataset Tahoe Therapeutics Tahoe 100M Perturbation Atlas
Description: Cyclosporin A perturbation in NCI-H2122 cell line (Tahoe Therapeutics)
Set type: drug perturbation
Association: gene-drug perturbation associations by differential expression of gene following drug perturbation
Measurement: gene expression by RNA-seq

Increased expression (100):
- GAPDH (glyceraldehyde-3-phosphate dehydrogenase)
- NDRG1 (N-myc downstream regulated 1)
- PLOD2 (procollagen-lysine,2-oxoglutarate 5-dioxygenase 2)
- MYH9 (myosin heavy chain 9)
- PABPC1 (poly(A) binding protein cytoplasmic 1)
- RAB7A (RAB7A, member RAS oncogene family)
- COPA (coat protein complex I subunit alpha)
- GPC6 (glypican 6)
- NFAT5 (nuclear factor of activated T cells 5)
- ERRFI1 (ERBB receptor feedback inhibitor 1)
- NAP1L1 (nucleosome assembly protein 1 like 1)
- VIM (vimentin)
- GNPDA1 (glucosamine-6-phosphate deaminase 1)
- PTPN12 (protein tyrosine phosphatase non-receptor type 12)
- EGFR (epidermal growth factor receptor)
- USP3 (ubiquitin specific peptidase 3)
- RPS16 (ribosomal protein S16)
- SLC6A6 (solute carrier family 6 member 6)
- SAMD4A (sterile alpha motif domain containing 4A)
- ANXA1 (annexin A1)
- ATP2C2 (ATPase secretory pathway Ca2+ transporting 2)
- MED13L (mediator complex subunit 13L)
- PPFIBP1 (PPFIB scaffold protein 1)
- SEMA4B (semaphorin 4B)
- PHLDB2 (pleckstrin homology like domain family B member 2)
- NUP58 (nucleoporin 58)
- MBNL1 (muscleblind like splicing regulator 1)
- FOXJ3 (forkhead box J3)
- NCKAP1 (NCK associated protein 1)
- KDM3A (lysine demethylase 3A)
- PRRC2C (proline rich coiled-coil 2C)
- SCAF11 (SR-related CTD associated factor 11)
- HELZ (helicase with zinc finger)
- YWHAG (tyrosine 3-monooxygenase/tryptophan 5-monooxygenase activation protein gamma)
- MARCHF6 (membrane associated ring-CH-type finger 6)
- PHLDA1 (pleckstrin homology like domain family A member 1)
- FMNL2 (formin like 2)
- SETD5 (SET domain containing 5)
- ROBO1 (roundabout guidance receptor 1)
- CAMTA1 (calmodulin binding transcription activator 1)
- PSD3 (pleckstrin and Sec7 domain containing 3)
- AAK1 (AP2 associated kinase 1)
- MIS18BP1 (MIS18 binding protein 1)
- MYO6 (myosin VI)
- PIK3C2A (phosphatidylinositol-4-phosphate 3-kinase catalytic subunit type 2 alpha)
- FUS (FUS DNA/RNA binding protein)
- ANXA5 (annexin A5)
- SUPT5H (SPT5 homolog, DSIF elongation factor subunit)
- LRRFIP2 (LRR binding FLII interacting protein 2)
- NF1 (neurofibromin 1)
- TM4SF1 (transmembrane 4 L six family member 1)
- NAMPT (nicotinamide phosphoribosyltransferase)
- SUCO (SUN domain containing ossification factor)
- EIF1 (eukaryotic translation initiation factor 1)
- HNRNPDL (heterogeneous nuclear ribonucleoprotein D like)
- FMN1 (formin 1)
- NAV2 (neuron navigator 2)
- ACIN1 (apoptotic chromatin condensation inducer 1)
- PLEC (plectin)
- ROCK1 (Rho associated coiled-coil containing protein kinase 1)
- YTHDC1 (YTH N6-methyladenosine RNA binding protein C1)
- BCLAF1 (BCL2 associated transcription factor 1)
- REV3L (REV3 like, DNA directed polymerase zeta catalytic subunit)
- LIMA1 (LIM domain and actin binding 1)
- SMOC1 (SPARC related modular calcium binding 1)
- SRP54 (signal recognition particle 54)
- PPFIA1 (PPFI scaffold protein A1)
- UTRN (utrophin)
- ZNF451 (zinc finger protein 451)
- HSPA9 (heat shock protein family A (Hsp70) member 9)
- RAD21 (RAD21 cohesin complex component)
- COL6A3 (collagen type VI alpha 3 chain)
- RALY (RALY heterogeneous nuclear ribonucleoprotein)
- RNF24 (ring finger protein 24)
- EPAS1 (endothelial PAS domain protein 1)
- IQGAP1 (IQ motif containing GTPase activating protein 1)
- PHF21A (PHD finger protein 21A)
- SREBF2 (sterol regulatory element binding transcription factor 2)
- EP400 (E1A binding protein p400)
- PKM (pyruvate kinase M1/2)
- NIPBL (NIPBL cohesin loading factor)
- APLP2 (amyloid beta precursor like protein 2)
- PGK1 (phosphoglycerate kinase 1)
- STC1 (stanniocalcin 1)
- LCORL (ligand dependent nuclear receptor corepressor like)
- MT2A (metallothionein 2A)
- RREB1 (ras responsive element binding protein 1)
- TCF12 (transcription factor 12)
- CASC3 (CASC3 exon junction complex subunit)
- BNIP3L (BCL2 interacting protein 3 like)
- PTTG1IP (PTTG1 interacting protein)
- MYO1E (myosin IE)
- UBR5 (ubiquitin protein ligase E3 component n-recognin 5)
- VMP1 (vacuole membrane protein 1)
- ARHGAP32 (Rho GTPase activating protein 32)
- AFDN (afadin, adherens junction formation factor)
- CLINT1 (clathrin interactor 1)
- MSN (moesin)
- FLNA (filamin A)
- PAN3 (poly(A) specific ribonuclease subunit PAN3)

Decreased expression (100):
HSP90AA1, HSP90B1, ELF3, AGAP1, MGAT5, ERO1A, MMAB, RPL26, SQSTM1, LGALS3, CD55, LIMCH1, PITPNC1, DSCAM, TXNRD1, DOCK5, ZC3HAV1, TBC1D8, TPT1, HECTD1, RPL19, HERC4, RAI14, ABHD17C, FAM107B,
IER3, RPS6KA3, SEMA3C, MAML3, JUN, ZMYND8, PDE4D, OXSR1, CDK13, GIGYF2, RPL35A, IGFBP3, RALGPS2, MUC16, TUT7, SIPA1L3, SLC7A2, KDM5B, FBXO11, KANSL1, CEACAM6, BCL2L1, LPP, RPL5, IFIH1,
RAB8B, AHNAK, PARD6B, PTGR1, MBOAT2, RPL4, EIF2S3, RPLP1, PM20D1, PCBP3, TMOD3, RAB2A, ESYT2, STAU1, HMGA2, ROBO2, RPL12, SLIT2, AKAP9, BCAS3, NIPSNAP2, LAMC2, KIF16B, ANTXR2, HSP90AB1,
DSG2, CAPN2, RIGI, ASH1L, TAOK3, RABGAP1L, DCBLD2, ABLIM1, SRGN, BACE2, HNRNPC, BPTF, SP100, FRMD4A, CD2AP, NPC1, METTL15, MSH3, FHIT, NHSL1, JUP, FOXO1, MXI1, OSMR, FNIP1
